Set: Beta-Estradiol-0.3 mg/kg in Corn Oil-Rat-Liver-1d
Species: Rattus norvegicus
Database: Enrichr library DrugMatrix
Set type: genes differentially expressed in rat or human cells and tissues after a compound
Resource: https://ntp.niehs.nih.gov/drugmatrix/

Up-regulated or higher (312):
Abcb11, Abcb6, Abhd14b, Abi1, Acad8, Acadl, Acadvl, Ace, Acp2, Acta2, Adam10, Adh1c, Adhfe1, Adi1, Adipor2, Adora1, Adra2b, Agl, Agxt2, Akr1a1, Akr1d1, Alad, Alb, Aldh3a2, Amfr,
Ang, Apoa1, Apoa2, Apoc1, Apoe, ARD1, Arf5, Arl1, Asic3, Atp5f1c, Atp5mf, Atp5po, Baat, Bach1, Banf1, Baz1b, Bcas2, Bsg, Bzw1, C5h1orf210, C9, Ca3, Canx, Cavin3, Ccdc47,
Ccnt2, Cd14, Cd302, Cd8b, Cdc42, Cdc50a, Cdh1, Cela1, Cenpi, CES5, Ciao2a, Cisd1, Clpx, Clu, Cmbl, Col18a1, Comt, Copb2, Cox7a2l, Cpn1, Creg1, Crem, Crot, Crym, Csad,
Csde1, Csrp1, Cth, Cxxc5, Cycs, Cyp2a2, Cyp2c22, Cyp2c6, Cyp3a23-3a1, Dao, Dazap1, Ddx1, Depp1, Desi2, Dio1, Dnajc15, Dnajc3, Dpf1, Dpyd, Dpys, Eef1b2, Eif3h, Enpep, Ephx1, Erp29,
F10, F5, Fabp7, Fahd1, Fam162a, Fam89b, Fasn, Fbxw5, Fetub, Fhl2, Fkbp1a, Fmo1, Folr1, Fuca1, G0s2, G6pc1, G6pd, Gadd45a, Gda, Gdf15, Gdi2, Gemin6, Gjb1, Gnb1, Gpr21,
Gss, Gstm1, Gsta3, Haao, Hadh, Hal, Hoga1, Hprt1, HSD3B, Hspb3, Iah1, Id3, Ier2, Igfbp3, Insyn1, Isyna1, Kcnmb1, Kif2c, Lamp1, Ldlr, Lgals8, LOC120101643, LOC682398, LOC685548, Lrpap1, Map2k5,
Map3k12, Mat1a, Mat2b, Mbl1, Mgat2, Mgmt, Mgst1, Mpc1, Mrfap1, Mrpl10, Mrpl16, Mrpl18, Mrpl28, Mrps24, Mrps25, Mrps35, Mrps5, Msmo1, Mst1, Mtch2, Mtor, Mxd4, Ndufa5, Ndufb8, Ndufs2,
Nedd4, Nedd8, Nfe2l2, Nipsnap1, Nit1, Nnt, Nrep, Nsdhl, Nubp1, Nudt21, Orm1, Osgin1, Pck1, Pdia3, Pdia4, Pebp1, Pemt, Perp, Pfdn5, Pgap6, Pgrmc1, Phlda3, Pi4kb, Plau, Pnrc1,
Polr2c, Polr2i, Pon1, Ppa1, Ppm1a, Ppp1ca, Ppp1cc, Ppp4r3a, Prdx1, Prelid1, Prkaa2, Prkag1, Prkd3, Proc, Psma1, Psma4, Psmb3, Psmb7, Psmd11, Psmd13, Psmd3, Psme1, Pth2r, Ptpra, Pts,
Pxmp2, Rab11b, Rai14, Ran, Rdh11, RGD1309362, RGD1565157, Rilpl2, Rnf128, Rpl10a, Rpl18, Rpl21, Rpl29, Rpl32, Rpl39, Rpl6, Rps11, Rps17, Rps19, Rps20, Rps6, Rps8, Rpsa, S100b, Samm50,
Sc5d, Sdc2, Sdf2l1, Sec11a, Selenop, Selenow, Serpina3c, Serpina3m, Serpind1, Shmt2, Slc16a1, Slc22a7, Slc25a30, Slc34a2, Slc38a3, Slc7a9, Slpi, Smpd1, Socs2, Sod1, Sod2, Sparc, Srsf5, Stac3, Suclg1,
Sult1a1, SULT1C1, Sult1e1, Sult2a1, Swi5, Tgoln2, Tln2, Tm9sf2, Tmed2, Tmed7, Tmem205, Tmem41a, Tnf, Tnfrsf9, Tnfsf12, Tpm4, Tpsb2, Tpt1, Trap1, Tsku, Tst, Ube2g1, Ube2z, Ubl4a, Ugp2,
Unc5a, Uqcc2, Uqcrc2, Uso1, Usp3, Vamp4, Vdac3, Washc3, Wbp1l, Zfp36l1, Znrf1

Down-regulated or lower (288):
A2m, Aadac, Acaa2, Acly, Acox1, Acss2, Actl6a, Acy1, Adora3, Adprs, Adtrp, Ahcy, Akr1c14, Aldh6a1, Anapc11, Anapc5, Ap2m1, Apcs, Apoa5, Arap1, As3mt, Aspg, Atp5f1a, Atp5mc2, Atp5mc3,
Atp6ap2, Avpr1a, Azgp1, Babam2, Bcap31, Bckdhb, Bkgd, C13h1orf115, C1qa, C1qb, C1qc, C2, C3, C4bpb, C8b, Calm2, Capn15, Ccl6, Ccz1, Cd74, Cdc45, Cdo1, Cdv3l1, Ces1c, Cfi,
Chmp5, Chst10, Cldn3, Clec4f, Copa, Cops4, Cops9, Cox5a, Cp, Cpb2, Ctss, Cxcl12, Cyp17a1, Cyp1a2, Cyp2c11, Cyp2e1, Cyp3a18, Cyp7a1, Dcxr, Decr1, Degs1, Dgat2, Dhtkd1, Dnase1l3, Dnpep,
Dus1l, Dynlt3, Ebp, Echs1, Egfr, Ehhadh, Eif3g, Eif4g2, Emc10, Ephx2, Esd, Ethe1, Fabp1, Fads1, Fads2, Fah, Fahd2a, Fbxo9, Fcf1, Fcna, Fmo3, Fmo5, Ftcd, Fth1, Furin,
Gamt, Gc, Gck, Gjd2, Glod5, Glul, Glyatl2, Gnmt, Gnpnat1, Gpha2, Grhpr, Grn, Gstt3, Hacl1, Hao2, Hebp1, Herpud1, Hibadh, Hmga2, Hmgcs1, Hnrnpk, Hnrnpm, Hrg, Hsd17b2, Hsd17b6,
Hspa5, Hspa8, Hspe1, Ibsp, Icam1, Ip6k1, Isg20l1, Itih3, Itih4, Itpa, Jagn1, Kcna2, Khk, Pnp, Kmt2b, Lamp2, Lamtor1, Lcat, Ldha, Ldhal1, LOC100910973, LOC302085, Lrp1, Ltap1, Mag,
Mgat4b, Micos10, Mogs, Mrpl41, Mrps23, Mrps33, Mtarc1, Mtarc2, Myd88, Ndfip1, Ndufa3, Ndufb10, Nedd4l, Nipsnap3a, Nit2, Nlgn2, Nme3, Npc2, Nptxr, Nr1i2, Nsun2, Orc4, Oxa1l, P4hb, Pabir1,
Pacc1, Pah, Papss2, Pcbp1, Pccb, Pdia5, Pecr, Pex5, Pfkfb1, Phpt1, Pigr, Pkig, Pklr, Plac8, Plbd2, Plg, Pnpla2, Polg2, Popdc2, Prodh2, Prph, Psma6, Pttg1ip, Pxmp4, Rab29,
Rack1, Rarres2, Rbbp7, Rbis, Rdh16, Retsat, Rexo2, RGD1564906, Rheb, Rida, Rnase4, Rnaset2, Rnf10, Rpl10, Rpl12, Rpl23, Rps15, Rrp7a, RT1-Da, Sar1b, Scarb1, Scp2, Sdhb, Selenbp1, Sephs2,
Serf2, Serpina11, Serpina3n, Serping1, Sert1, Slc19a2, Slc22a18, Slc3a2, Slc66a2, Slc6a13, Smad5, Snw1, Snx5, Son, Spp2, Srm, St3gal6, Stard10, Stard7, Stbd1, Stt3b, Sub1, Sypl1, Tacr1, Tars1,
Tceal8, Tcp1, Tfrc, Timm8a1, Tm4sf4, Tm9sf1, Tmed9, Tmem14c, Tmem176a, Tmem183a, Tmem256, Tmem97, Tprg1l, Tram1, Trir, Tuba1b, Tubb4b, Txn1, Tyrobp, Ube2g2, Ubl3, Upb1, Urah, Vdac2, Vkorc1,
Vps25, Vps51, Vrk3, Vtn, Wbp2, Wdr83os, Wfdc2, Xpo7, Yrdc, Zc3h15-ps3, Zfand6, Zfp354a, Zfp638
